Organism: Homo sapiens
Source: Enrichr library LINCS L1000 Chem Pert
Set type: genes differentially expressed after treatment with a drug or compound
Resource: https://clue.io/

Up-regulated or higher (113):
A4GALT ABI2 ABO ACOX1 ADAM22 ADAMTS7 ADRB2 APMAP AQP1 ARHGAP12 ASAP2 ATP2B1 AURKA AVEN BEX4 BMP3 BRD3OS BTD C11orf71 CALU CAT CCHCR1 CCL25 CCL4 CCND2
CDC14B CEP68 CEP72 CLCNKB CLEC16A CLU CNTNAP2 COL4A3 COPS8 CSF3R CST8 CXCL9 DNAI2 DR1 DTNA DTX2 DUT DVL1 EDEM3 EHD2 ENPP1 ENSA EVL FBXO9 FGA
FNDC3A GJB3 GRWD1 HAVCR1 HBB HLA-DRA HLF HLTF HNRNPA3 HSPH1 HTR5A HUNK IGHM JUN KCNMA1 KIF5C KLHL26 LAMP2 LDB3 LILRB3 LMO4 MAP3K7 MIA2 NOX4 NOX5
NPY NQO2 NREP NRF1 NSUN6 ODR4 OGFOD3 PATZ1 PHGDH PKP3 PPP1R14B PRC1 PRCP PTK2B PYGL RAB27A RAB3GAP1 RPA1 RTN3 TAF4 TBC1D1 TBC1D9B TBX2 TCP10L3 TDP2
TEX10 TM4SF1 TOMM70 UBR7 VEGFA WASHC3 WSB1 ZKSCAN5 ZNF132 ZNF329 ZNF821 ZNF83 ZNF862

Down-regulated or lower (80):
- AASDHPPT (aminoadipate-semialdehyde dehydrogenase-phosphopantetheinyl transferase)
- AKR1C1 (aldo-keto reductase family 1 member C1)
- AKT3 (AKT serine/threonine kinase 3)
- ASGR2 (asialoglycoprotein receptor 2)
- ATP6V0C (ATPase H+ transporting V0 subunit c)
- BIN1 (bridging integrator 1)
- BMP1 (bone morphogenetic protein 1)
- BRCA2 (BRCA2 DNA repair associated)
- BTF3P11 (basic transcription factor 3 pseudogene 11)
- CALD1 (caldesmon 1)
- CAMKK2 (calcium/calmodulin dependent protein kinase kinase 2)
- CARTPT (CART prepropeptide)
- CCHCR1 (coiled-coil alpha-helical rod protein 1)
- CDC45 (cell division cycle 45)
- CDK10 (cyclin dependent kinase 10)
- CDK6 (cyclin dependent kinase 6)
- CDKN1A (cyclin dependent kinase inhibitor 1A)
- CENPM (centromere protein M)
- CREM (cAMP responsive element modulator)
- CRNN (cornulin)
- CRYBB1 (crystallin beta B1)
- CTNNA1 (catenin alpha 1)
- CUL9 (cullin 9)
- CYFIP2 (cytoplasmic FMR1 interacting protein 2)
- DAXX (death domain associated protein)
- DCAF6 (DDB1 and CUL4 associated factor 6)
- DCTN1 (dynactin subunit 1)
- DHRS2 (dehydrogenase/reductase 2)
- DHRS9 (dehydrogenase/reductase 9)
- DHX29 (DExH-box helicase 29)
- DKC1 (dyskerin pseudouridine synthase 1)
- DNAJB1 (DnaJ heat shock protein family (Hsp40) member B1)
- DOCK9 (dedicator of cytokinesis 9)
- ECEL1 (endothelin converting enzyme like 1)
- EHD3 (EH domain containing 3)
- EPHA3 (EPH receptor A3)
- EPS8 (EGFR pathway substrate 8, signaling adaptor)
- F7 (coagulation factor VII)
- FAM50A (family with sequence similarity 50 member A)
- FKBP4 (FKBP prolyl isomerase 4)
- GATA3 (GATA binding protein 3)
- GNB1 (G protein subunit beta 1)
- H2BC8 (H2B clustered histone 8)
- HBS1L (HBS1 like translational GTPase)
- HRH3 (histamine receptor H3)
- HRK (harakiri, BCL2 interacting protein)
- HTRA1 (HtrA serine peptidase 1)
- ITGB3 (integrin subunit beta 3)
- KDELR2 (KDEL endoplasmic reticulum protein retention receptor 2)
- KDSR (3-ketodihydrosphingosine reductase)
- KIAA0319L (KIAA0319 like)
- LINC01565 (long independently transcribed non-coding RNA 1565)
- LSR (lipolysis stimulated lipoprotein receptor)
- MAP7 (microtubule associated protein 7)
- NPBWR2 (neuropeptides B and W receptor 2)
- NR2F6 (nuclear receptor subfamily 2 group F member 6)
- PMP22 (peripheral myelin protein 22)
- PMPCA (peptidase, mitochondrial processing subunit alpha)
- PNLIPRP2 (pancreatic lipase related protein 2 (gene/pseudogene))
- POLR1HASP (POLR1H antisense, pseudogene)
- PSMG1 (proteasome assembly chaperone 1)
- RARB (retinoic acid receptor beta)
- RXYLT1 (ribitol xylosyltransferase 1)
- SFN (stratifin)
- SLC27A3 (solute carrier family 27 member 3)
- SNHG20 (small nucleolar RNA host gene 20)
- SPSB3 (splA/ryanodine receptor domain and SOCS box containing 3)
- ST3GAL6 (ST3 beta-galactoside alpha-2,3-sialyltransferase 6)
- TPI1 (triosephosphate isomerase 1)
- ZNF839 (zinc finger protein 839)
- ZNF84 (zinc finger protein 84)
- ZNF93 (zinc finger protein 93)
- ZNHIT1 (zinc finger HIT-type containing 1)
- ZP2 (zona pellucida glycoprotein 2)
- ZPBP (zona pellucida binding protein)
- ZRSR2 (zinc finger CCCH-type, RNA binding motif and serine/arginine rich 2)
- ZSCAN12 (zinc finger and SCAN domain containing 12)
- ZSCAN16 (zinc finger and SCAN domain containing 16)
- ZYX (zyxin)
- ZZEF1 (zinc finger ZZ-type and EF-hand domain containing 1)

Set: CPC006 RKO 6H-chemistry 2804-10.0
